Organism: Homo sapiens
Source: Harmonizome dataset LINCS L1000 CMAP Signatures of Differentially Expressed Genes for Small Molecules
Set type: small molecule perturbation
Association: gene-small molecule associations by differential expression of gene following small molecule perturbation
Measurement: gene expression by L1000 assay

Increased expression (105):
- 1060P11.3
- ABAT (4-aminobutyrate aminotransferase)
- ABCC3 (ATP binding cassette subfamily C member 3)
- ADM (adrenomedullin)
- AGR2 (anterior gradient 2, protein disulphide isomerase family member)
- APOD (apolipoprotein D)
- AREG (amphiregulin)
- ATP8A1 (ATPase phospholipid transporting 8A1)
- CADM1 (cell adhesion molecule 1)
- CAV1 (caveolin 1)
- CCND2 (cyclin D2)
- CCNG2 (cyclin G2)
- CD9 (CD9 molecule)
- CDH1 (cadherin 1)
- CDH17 (cadherin 17)
- CDKN1A (cyclin dependent kinase inhibitor 1A)
- CEACAM6 (CEA cell adhesion molecule 6)
- CES1 (carboxylesterase 1)
- COL11A1 (collagen type XI alpha 1 chain)
- COMP (cartilage oligomeric matrix protein)
- CRIM1 (cysteine rich transmembrane BMP regulator 1)
- CTSA (cathepsin A)
- CYP1B1 (cytochrome P450 family 1 subfamily B member 1)
- DEFA5 (defensin alpha 5)
- DSP (desmoplakin)
- EIF3D (eukaryotic translation initiation factor 3 subunit D)
- EIF3L (eukaryotic translation initiation factor 3 subunit L)
- EPCAM (epithelial cell adhesion molecule)
- ERBB3 (erb-b2 receptor tyrosine kinase 3)
- FN1 (fibronectin 1)
- FNBP1 (formin binding protein 1)
- FXR1 (FMR1 autosomal homolog 1)
- GAA (alpha glucosidase)
- GATA3 (GATA binding protein 3)
- GCC2 (GRIP and coiled-coil domain containing 2)
- GOLGA8A (golgin A8 family member A)
- GREB1 (growth regulating estrogen receptor binding 1)
- GREM1 (gremlin 1, DAN family BMP antagonist)
- GRINA (glutamate ionotropic receptor NMDA type subunit associated protein 1)
- GRN (granulin precursor)
- GSN (gelsolin)
- H2AC6 (H2A clustered histone 6)
- H2BC21 (H2B clustered histone 21)
- H2BC5 (H2B clustered histone 5)
- H2BC8 (H2B clustered histone 8)
- H3C10 (H3 clustered histone 10)
- HLA-DQA1 (major histocompatibility complex, class II, DQ alpha 1)
- HLA-DQB1 (major histocompatibility complex, class II, DQ beta 1)
- HMOX1 (heme oxygenase 1)
- HSP90B1 (heat shock protein 90 beta family member 1)
- HTATIP2 (HIV-1 Tat interactive protein 2)
- IRS1 (insulin receptor substrate 1)
- IRS2 (insulin receptor substrate 2)
- ITGB5 (integrin subunit beta 5)
- JUP (junction plakoglobin)
- KRT18 (keratin 18)
- LGALS3 (galectin 3)
- LRP10 (LDL receptor related protein 10)
- MCOLN1 (mucolipin TRP cation channel 1)
- MVP (major vault protein)
- MYOF (myoferlin)
- NEAT1 (nuclear paraspeckle assembly transcript 1)
- NFATC3 (nuclear factor of activated T cells 3)
- NPTX2 (neuronal pentraxin 2)
- NRCAM (neuronal cell adhesion molecule)
- NT5E (5'-nucleotidase ecto)
- OLFM4 (olfactomedin 4)
- OPN3 (opsin 3)
- PERP (p53 apoptosis effector related to PMP22)
- PLCB4 (phospholipase C beta 4)
- PLEK2 (pleckstrin 2)
- PLIN2 (perilipin 2)
- PLXNA1 (plexin A1)
- PLXNB2 (plexin B2)
- POLD4 (DNA polymerase delta 4, accessory subunit)
- PTPRE (protein tyrosine phosphatase receptor type E)
- RAB21 (RAB21, member RAS oncogene family)
- RAP1GAP (RAP1 GTPase activating protein)
- S100A8 (S100 calcium binding protein A8)
- S100P (S100 calcium binding protein P)
- SESN1 (sestrin 1)
- SH3YL1 (SH3 and SYLF domain containing 1)
- SLC12A2 (solute carrier family 12 member 2)
- SLC5A6 (solute carrier family 5 member 6)
- SLC75A1 (solute carrier family 75 member 1)
- SORL1 (sortilin related receptor 1)
- SRGN (serglycin)
- ST13 (ST13 Hsp70 interacting protein)
- SULF1 (sulfatase 1)
- SVIL (supervillin)
- TFF1 (trefoil factor 1)
- TOB1 (transducer of ERBB2, 1)
- TPD52 (tumor protein D52)
- TPP1 (tripeptidyl peptidase 1)
- TRAPPC6A (trafficking protein particle complex subunit 6A)
- TRIM36 (tripartite motif containing 36)
- TSKU (tsukushi, small leucine rich proteoglycan)
- TXNIP (thioredoxin interacting protein)
- TXNRD1 (thioredoxin reductase 1)
- VAMP1 (vesicle associated membrane protein 1)
- WDR13 (WD repeat domain 13)
- YPEL5 (yippee like 5)
- ZBTB18 (zinc finger and BTB domain containing 18)
- ZFP36L2 (ZFP36 like 2 zinc finger CCCH-type)
- ZNF217 (zinc finger protein 217)

Decreased expression (100):
- HES1 (hes family bHLH transcription factor 1)
- LMO4 (LIM domain only 4)
- HSPA14 (heat shock protein family A (Hsp70) member 14)
- GINS2 (GINS complex subunit 2)
- NTRK2 (neurotrophic receptor tyrosine kinase 2)
- CDK1 (cyclin dependent kinase 1)
- CDC6 (cell division cycle 6)
- HDDC2 (HD domain containing 2)
- PSAT1 (phosphoserine aminotransferase 1)
- PHGDH (phosphoglycerate dehydrogenase)
- C1QBP (complement C1q binding protein)
- SLPI (secretory leukocyte peptidase inhibitor)
- LIMCH1 (LIM and calponin homology domains 1)
- ASNS (asparagine synthetase (glutamine-hydrolyzing))
- DEFB1 (defensin beta 1)
- H4C3 (H4 clustered histone 3)
- SLC39A8 (solute carrier family 39 member 8)
- SCD (stearoyl-CoA desaturase)
- PSPH (phosphoserine phosphatase)
- GSTP1 (glutathione S-transferase pi 1)
- RHOBTB3 (Rho related BTB domain containing 3)
- IGKC (immunoglobulin kappa constant)
- CSTA (cystatin A)
- PARP2 (poly(ADP-ribose) polymerase 2)
- HOPX (HOP homeobox)
- CCNA2 (cyclin A2)
- NME4 (NME/NM23 nucleoside diphosphate kinase 4)
- MELK (maternal embryonic leucine zipper kinase)
- SLC15A2 (solute carrier family 15 member 2)
- SLC4A4 (solute carrier family 4 member 4)
- TNFSF10 (TNF superfamily member 10)
- NDNF (neuron derived neurotrophic factor)
- MECOM (MDS1 and EVI1 complex locus)
- GRWD1 (glutamate rich WD repeat containing 1)
- UGT2B28 (UDP glucuronosyltransferase family 2 member B28)
- MED21 (mediator complex subunit 21)
- C7 (complement C7)
- EIF4EBP1 (eukaryotic translation initiation factor 4E binding protein 1)
- EED (embryonic ectoderm development)
- CCNI (cyclin I)
- FOLR1 (folate receptor alpha)
- TCF4 (transcription factor 4)
- EIF2S3 (eukaryotic translation initiation factor 2 subunit gamma)
- FEN1 (flap structure-specific endonuclease 1)
- CA2 (carbonic anhydrase 2)
- SEL1L3 (SEL1L family member 3)
- IGL (immunoglobulin lambda locus)
- PPIF (peptidylprolyl isomerase F)
- HOXC10 (homeobox C10)
- PLPBP (pyridoxal phosphate binding protein)
- ALDH1A1 (aldehyde dehydrogenase 1 family member A1)
- CRK (CRK proto-oncogene, adaptor protein)
- AMD1 (adenosylmethionine decarboxylase 1)
- POLE2 (DNA polymerase epsilon 2, accessory subunit)
- TMEM47 (transmembrane protein 47)
- LGALS3BP (galectin 3 binding protein)
- RFC5 (replication factor C subunit 5)
- GATM (glycine amidinotransferase)
- SINHCAF (SIN3-HDAC complex associated factor)
- NAT1 (N-acetyltransferase 1)
- SYNCRIP (synaptotagmin binding cytoplasmic RNA interacting protein)
- SET (SET nuclear proto-oncogene)
- LTF (lactotransferrin)
- EIF1AX (eukaryotic translation initiation factor 1A X-linked)
- NPR3 (natriuretic peptide receptor 3)
- S100A2 (S100 calcium binding protein A2)
- SPON1 (spondin 1)
- TAGLN2 (transgelin 2)
- MCM10 (minichromosome maintenance 10 replication initiation factor)
- FABP5 (fatty acid binding protein 5)
- AKR1B1 (aldo-keto reductase family 1 member B)
- TMEM45A (transmembrane protein 45A)
- BCLAF1 (BCL2 associated transcription factor 1)
- HMGCS2 (3-hydroxy-3-methylglutaryl-CoA synthase 2)
- TMEM126B (transmembrane protein 126B)
- CDKN1C (cyclin dependent kinase inhibitor 1C)
- FAM13A (family with sequence similarity 13 member A)
- RRM1 (ribonucleotide reductase catalytic subunit M1)
- ITGAE (integrin subunit alpha E)
- LRRC17 (leucine rich repeat containing 17)
- NDRG2 (NDRG family member 2)
- SUB1 (SUB1 regulator of transcription)
- FXYD2 (FXYD domain containing ion transport regulator 2)
- LYZ (lysozyme)
- CNN3 (calponin 3)
- IGFBP5 (insulin like growth factor binding protein 5)
- MAK16 (MAK16 homolog)
- CLU (clusterin)
- PBK (PDZ binding kinase)
- EIF5A (eukaryotic translation initiation factor 5A)
- TCIM (transcriptional and immune response regulator)
- BIRC5 (baculoviral IAP repeat containing 5)
- ELOVL6 (ELOVL fatty acid elongase 6)
- CLIC4 (CLIC family member 4)
- SUCLG2 (succinate-CoA ligase GDP-forming subunit beta)
- NT5DC2 (5'-nucleotidase domain containing 2)
- CTSH (cathepsin H)
- MPC2 (mitochondrial pyruvate carrier 2)
- YWHAE (tyrosine 3-monooxygenase/tryptophan 5-monooxygenase activation protein epsilon)
- WFDC2 (WAP four-disulfide core domain 2)

Gene set: BRD-K62459624_T5212475_MCF7_24.0_h_10.0_um
